GABRB1
Homo sapiens, Harmonizome dataset LINCS L1000 CMAP CRISPR Knockout Consensus Signatures

gamma-aminobutyric acid (GABA) A receptor, beta 1. The gamma-aminobutyric acid (GABA) A receptor is a multisubunit chloride channel that mediates the fastest inhibitory synaptic transmission in the central nervous system. This gene encodes GABA A receptor, beta 1 subunit. It is mapped to chromosome 4p12 in a cluster comprised of genes encoding alpha 4, alpha 2 and gamma 1 subunits of the GABA A receptor. Alteration of this gene is implicated in the pathogenetics of schizophrenia. [provided by RefSeq, Jul 2008] (NCBI Entrez Gene Database, 2560)

Link: https://ncbi.nlm.nih.gov/gene/2560
Set type: gene perturbation
Association: gene-gene associations by differential expression of gene A following perturbation of gene B
Measurement: gene expression by L1000 assay

Increased expression (249):
HSPB1, STEAP1, CSTA, BIRC3, CCL20, LGALS13, LYZ, MAGEA3, CXCL10, CD69, PLCB1, UBE2E3, EVI2A, LPAR6, CXCL12, SERPINB9, CYP1B1, LY96, CAV2, GCH1, H1-2, FZD6, SELL, LIPT1, GNG11,
GZMA, TMEM135, IFI44, TFPI, CAV1, GIMAP6, CASP7, CMAHP, VCAM1, SCN3A, OSBPL8, PCLO, PPP2R3C, PEX2, ARPP19, MOB4, ADIRF, TBL1XR1, CD52, GNPTAB, ZNF267, RBKS, PPARG, MNDA, MT1G,
KYNU, VAMP5, GSTO1, BCL2A1, CXCL13, FABP4, TMEM14B, H2AC6, BTG3, TSPAN7, RALB, FGF13, PGF, PDCD10, ANXA1, XIC, GGH, HNMT, ALB, EAPP, C1orf115, FXYD3, ALDH1A1, ORC4, TSNAX,
KMO, APOBEC3G, NDUFB5, TXNDC9, JCHAIN, CNIH1, WBP1L, CCK, ZNF277, TMEM106B, ADGRL4, PRKCH, NEK7, SAR1B, LEF1, MYO1C, FKBP1B, PDGFC, SEC23A, CCL5, NUP37, TNFAIP8, ANKRD46, CHN1, UGP2,
GLUD2, HOXC6, RSL24D1, LDB2, H2AC8, GIMAP5, ADH1B, IFI44L, ALG5, CLDND1, HPGD, HAT1, SKIC8, CCN2, CD93, CD36, UGCG, AKR1C3, IL15, ICAM2, PRAME, HHEX, SNAP23, DEPP1, CKS1B,
NMD3, MRPL35, RIPOR2, SRGN, CD200, CHMP5, MT1F, CGRRF1, CSGALNACT1, GOLT1B, MMD, MRTFB, SKAP2, NRN1, H2BC12, KLRB1, CHPT1, POLE2, RGS10, DAXX, DRC9, DMAC2L, LTB, CXCL2, CAPZA2,
RAB29, ZFAND1, METTL5, PRIM1, LRIF1, MS4A4A, ID3, PLSCR1, RMDN1, ADPRM, SSX1, DNAJB9, PIR, MAT2B, SLC25A46, SNX10, GIMAP4, ADRA2A, UBE2B, CLIC2, IMPA1, MAD2L1, SNRPG, TMEM50B, AADAC,
SLC30A1, ITK, FGB, SELE, TMEM14A, HSPE1, LYST, SERPINF1, PSMA6, ISG20, SMCO4, ATP6V1C1, ATG5, ASXL2, COG7, GCC2, CXCL11, CD40, OSTM1, AZF1, ROBO1, USP15, CLEC2B, NOC3L, UNC50,
GTF2H5, CYP2E1, PNO1, CRIPT, ENTPD1, ERBIN, MT2A, UQCRC2, CNN3, SOD2, F5, RBM3, APOC1, TWF1, TP53TG1, F2RL1, EBAG9, TBC1D9, PRPS2, ARL4A, PDE2A, C1D, IGFBP5, TSPAN6, GLUD1,
SLC35E3, ALG6, UXT, DAZAP2, ITGB3BP, SHTN1, MRPL33, TNFSF10, RXYLT1, BBIP1, ARL3, F13A1, GZMK, ALOX5, FGA, RRM2, CD53, MRPL42, CYP20A1, OAS2, IFT52, LRRC40, CPB2, POLB

Decreased expression (248):
MAP7, ADO, METRN, SLC75A1, PROM1, MMP1, RPS4Y1, SPRY2, RNF167, COL4A5, AUTS2, TENT5A, SCG5, BCAT2, MBOAT7, MGLL, LIMCH1, PTHLH, DACH1, ELN, CGA, IGFBP6, HOMER3, RRBP1, LPCAT1,
ZDHHC11, MTCL1, CACNA2D2, LCN2, SEL1L3, SFRP4, SLIT2, IRX5, MBL2, CLTB, S100A11, NRCAM, SPRY4, SMTN, SPINK2, ECM1, EEF1A2, CLIP2, EIF1AY, BRD4, RET, TUBB4B, CTSD, HK1, AHNAK2,
DDAH1, LGALS1, SMAD7, COL9A2, FBN2, GNAS, NR2F1, GATAD2A, NOTCH1, EXPH5, CRYAB, RALGDS, TRIO, ABCA2, KDM5D, NDRG4, PTPRD, SSBP2, GPM6A, CDA, PAX6, PKM, SIPA1L1, IFITM1, PTK2B,
INSM1, ACTN4, IPO13, CHD7, PDLIM3, NVL, REEP1, WLS, EFNB2, BMP2, FLNC, FBXO2, KHSRP, PXDN, STUB1, PDZK1IP1, EPS8L2, DDX3Y, HSPB8, MYL1, SFTPB, INPPL1, ENC1, DHCR24, NES,
TUBA4A, NECTIN2, AGAP1, KANK1, FGFR3, HTRA1, PAM, RHOBTB3, GYS1, COL9A3, BAX, ATP2C2, U2AF1, DENND2A, SLC39A8, COL4A6, CARMIL1, NSD2, TLN1, TPSAB1, NUCB1, SDHA, PFKFB3, TIMP1, CD320,
FASN, PTP4A3, SNRNP70, SQSTM1, CNTN1, NSMF, ASCL1, HSPA5, SPATA20, IRAK1, FLRT3, SYNJ2, DYNC1H1, LPP, TLE2, JUND, GPSM2, ANKRD11, SDHAP1, TUBB2B, ATP1A2, ADD1, NAP1L4, PNPLA6, CDR2L,
PABPC4, LGR5, FUS, MTRR, HNRNPAB, MGRN1, FLII, HIP1, NDRG1, SOWAHC, CALCA, MMP3, CNR1, MB, NDNF, TOMM40, AMACR, POLR2L, OAT, SRRT, KIF13B, TRAPPC6A, LEFTY1, MAP7D1, PPARD,
DAPK3, CLDN3, COMP, MICAL2, ARPC5L, MYO1E, DOHH, CDH11, NACC2, CALR, VIM, TGFB1, DYNC1LI2, RBPMS, PRKACA, PCSK1, FJX1, RTN2, PFKL, EHD2, RNASE1, RETREG1, KLK11, DNAJB6, GFAP,
UPF1, MYH11, NFASC, NKX2-1, MYO6, CAPN15, EPHB3, MXRA5, DEGS1, DMPK, CRISP3, KLHDC8A, KLF5, GAS6, RHBDF1, GOLIM4, LMNB2, CHGB, CNOT3, PDPK1, SFTPA2, PCDH9, NOX1, PTCH1, AP2A2,
SORL1, CA12, CARM1, CTSZ, ZNF787, LIPG, NAV2, CLUH, DAB2, EIF4H, UBE2M, LTBP2, PIGT, GAL, USP47, SOX9, SLC4A2, KDELR1, ACADVL, OGDH, SEPTIN9, PCSK1N, AGRN
